# CPC002 VCAP 6H-testosterone propionate-10.0

Organism: Homo sapiens
Source: Enrichr library LINCS L1000 Chem Pert
Set type: genes differentially expressed after treatment with a drug or compound
Resource: https://clue.io/

Up-regulated or higher (44):
- ACKR4 (atypical chemokine receptor 4)
- ADAM28 (ADAM metallopeptidase domain 28)
- AHCYL2 (adenosylhomocysteinase like 2)
- AMDHD2 (amidohydrolase domain containing 2)
- ARID5B (AT-rich interaction domain 5B)
- ATF7IP (activating transcription factor 7 interacting protein)
- ATP11B (ATPase phospholipid transporting 11B (putative))
- ATP2B2 (ATPase plasma membrane Ca2+ transporting 2)
- BAG4 (BAG cochaperone 4)
- BCAT1 (branched chain amino acid transaminase 1)
- BOP1 (BOP1 ribosomal biogenesis factor)
- BTD (biotinidase)
- CCDC144A (coiled-coil domain containing 144A)
- CD8B (CD8 subunit beta)
- CIB2 (calcium and integrin binding family member 2)
- CREB1 (cAMP responsive element binding protein 1)
- CRIM1 (cysteine rich transmembrane BMP regulator 1)
- CTSB (cathepsin B)
- DBP (D-box binding PAR bZIP transcription factor)
- DYNLL1 (dynein light chain LC8-type 1)
- EDEM3 (ER degradation enhancing alpha-mannosidase like protein 3)
- ERG (ETS transcription factor ERG)
- HNRNPA3 (heterogeneous nuclear ribonucleoprotein A3)
- IFNA2 (interferon alpha 2)
- IGF1R (insulin like growth factor 1 receptor)
- IPO9 (importin 9)
- ITFG2 (integrin alpha FG-GAP repeat containing 2)
- ITGA2B (integrin subunit alpha 2b)
- IVD (isovaleryl-CoA dehydrogenase)
- JPT2 (Jupiter microtubule associated homolog 2)
- LAMC3 (laminin subunit gamma 3)
- LOXL1 (lysyl oxidase like 1)
- MTCL1 (microtubule crosslinking factor 1)
- PKP3 (plakophilin 3)
- PLS1 (plastin 1)
- PPP1R14B (protein phosphatase 1 regulatory inhibitor subunit 14B)
- SIRT3 (sirtuin 3)
- SORBS3 (sorbin and SH3 domain containing 3)
- STMN1 (stathmin 1)
- WASHC4 (WASH complex subunit 4)
- ZC3H7B (zinc finger CCCH-type containing 7B)
- ZNF329 (zinc finger protein 329)
- ZNF586 (zinc finger protein 586)
- ZWILCH (zwilch kinetochore protein)

Down-regulated or lower (29):
- AKR1C1 (aldo-keto reductase family 1 member C1)
- AKT1 (AKT serine/threonine kinase 1)
- ASAP3 (ArfGAP with SH3 domain, ankyrin repeat and PH domain 3)
- ASS1 (argininosuccinate synthase 1)
- ATP6V0E1 (ATPase H+ transporting V0 subunit e1)
- CCDC30 (coiled-coil domain containing 30)
- CDKN2D (cyclin dependent kinase inhibitor 2D)
- CLEC1B (C-type lectin domain family 1 member B)
- CNTNAP1 (contactin associated protein 1)
- CPNE6 (copine 6)
- DECR2 (2,4-dienoyl-CoA reductase 2)
- DPY19L2P2 (DPY19L2 pseudogene 2)
- FKBP4 (FKBP prolyl isomerase 4)
- GINS1 (GINS complex subunit 1)
- GNA11 (G protein subunit alpha 11)
- HAUS6 (HAUS augmin like complex subunit 6)
- HNRNPH2 (heterogeneous nuclear ribonucleoprotein H2)
- LHX1 (LIM homeobox 1)
- NPR1 (natriuretic peptide receptor 1)
- PLEKHH3 (pleckstrin homology, MyTH4 and FERM domain containing H3)
- PSMG1 (proteasome assembly chaperone 1)
- RBM6 (RNA binding motif protein 6)
- SHB (SH2 domain containing adaptor protein B)
- SKIC2 (SKI2 subunit of superkiller complex)
- SMNDC1 (survival motor neuron domain containing 1)
- ZSCAN12 (zinc finger and SCAN domain containing 12)
- ZSCAN16 (zinc finger and SCAN domain containing 16)
- ZYX (zyxin)
- ZZEF1 (zinc finger ZZ-type and EF-hand domain containing 1)
